Organism: Homo sapiens
Source: Harmonizome dataset NIBR DRUG-seq U2OS MoA Box Gene Expression Profiles (part 1 of 2)
Set type: drug perturbation
Association: gene-drug perturbation associations by differential expression of gene following drug perturbation
Measurement: gene expression by RNA-seq

Increased expression (1259):
RPL12, RPLP1, TMA7, TMSB10, TUBA1B, NBEAL1, NME1-NME2, RPS21, RPS12, RPLP2, OST4, COTL1, TAGLN, OAZ1, CHCHD2, RPS2, GNAS, ELOB, YBX1, SELENOW, GPX1, RPS19, SERF2, RPL35, S100A6,
S100A10, PFN1, UBA52, MZT2B, RPSA, RPS20, ATP5F1E, COX6B1, MYL12B, RPS11, EGR4, RPS10, NDUFAF8, CD63, PPP1R14B, COX6A1, GSTP1, GUK1, NENF, RPL38, UQCRQ, TIMP1, RPL32, C19orf33, RPL27A,
RANBP1, GPX4, LSM4, UBL5, OCIAD2, FAU, SH3BGRL3, HCFC1R1, NDUFB2, TSPO, UQCRH, TXNL4A, FTH1, FKBP1A, S100A2, FTL, NDUFB9, PSMD2, UQCR10, C12orf57, MZT2A, ATP5MC1, SELENOH, POLR2L, COX8A,
IRAK1, MDH2, RPS9, RPL37, ATOX1, PRDX1, SEC61B, MTCH1, PHLDA2, TMBIM6, SNF8, ARPC1B, PGK1, NPC2, GAPDH, MDK, BLOC1S1, ATP5MG, TMEM219, TAGLN2, AP2M1, RPL36, RPL8, CIAO2B, ANXA2,
SLC25A39, TGM2, POTEF, BRK1, RPL22, NEDD8, CSKMT, ATP5PF, TFDP1, CST3, RPL9, RPS24, TMEM147, EIF4G2, TYMS, CD81, SMDT1, ATP5F1B, HINT1, VIM, COX4I1, PSMB4, IER3, DRAP1, RPS28,
TBCB, RPS17, TXNDC17, P4HB, COX7C, RPL41, ARC, MT2A, COMMD6, CDK4, DDOST, TMED9, TPI1, COX6C, PFDN5, C5orf46, ECHS1, SSR4, COXFA4, PRELID1, S100A11, APRT, MYL9, CSDE1, HBA2,
ATP5MF, RPS15, POLR2I, DISP3, PPIB, HLA-B, KCNMA1, LARP6, SRP14, NDUFB11, NDUFB8, MGST3, XAGE1A, FOSB, PARK7, BOLA3, CDC42, CSNK2B, LMAN2, HBA1, UQCR11, RNASEH2A, CTSB, EIF3I, HSBP1,
COX5B, RPS29, TSTD1, CYB5R3, LIMK2, SUMO2, PDIA6, CKS1B, POLR2F, PRDX5, LY6E, ARPC4-TTLL3, NME4, TRMT112, BIRC5, NME1, SOD1, TLE5, DDTL, ANAPC11, TMED3, PSMB3, TXN2, PHPT1, RHOA,
RPS27A, MRPL33, COMT, MYDGF, SPARC, DGUOK, MICOS10, RPL31, JTB, CD151, PSMA7, KDELR2, NDUFS5, S100A9, ROMO1, GADD45B, PIGT, HRNR, RPL30, PCBP2, CAPNS1, RPS18, PEBP1, ENO1, BCL7C,
SNRPC, ARPC2, IFI27L2, CD99, RPL28, PABPC1, CTSC, HLA-A, EI24, TADA3, COPS9, DEF8, C12orf75, CAPN2, ARPC1A, BEST1, ATP6V0B, RPN2, HLA-C, NBDY, RBM3, RPS3A, NDUFB4, COX7A2, SLC25A37,
TMEM106C, NDUFA11, TAF10, PRDX2, NDUFS6, TOMM5, RPL3, ATRAID, RPL39, DNPEP, SUN3, EIF3C, CSRP1, SERPINE1, GTF3A, LAMTOR1, CUTA, GPAA1, NDUFA2, ERGIC3, PDCD5, ITGB5, YBX3, BOLA2B, TK1,
THY1, LSM7, RPL18A, SFTPA2, NUTF2, ITGAE, TOMM7, PFDN2, NDUFAF3, BEX2, PRDX4, NDUFC2, BUD23, CALR, SDHB, FIBP, RPS13, MRPL11, MRPL52, ATP5ME, COX5A, FIBCD1, NDUFA3, GNB1, STK25,
DCXR, XRCC6, CDK2AP1, LSM5, SVIP, PYCR1, SRMS, FSTL1, ARF5, NT5DC2, RPL36A-HNRNPH2, NHP2, RPS27, CD59, IFITM3, DGCR6L, DUSP2, TPGS2, RPS25, QSOX1, B4GALT2, PXMP2, PHB2, PAGE2B, ERP29,
VTI1B, MCRIP1, EEF1B2, NOP10, RPL23A, C1orf122, PSMC3, CSTB, MPRIP, TMSB4X, RNASEK, METRN, B2M, RPS23, SURF1, POLR2E, PGRMC1, FAAP20, FXYD5, NDUFA13, ZNHIT1, CLIC1, FLOT1, CCNI, RAD23A,
PEPD, DBI, TMEM160, MMP10, CALM3, CLU, RNF103-CHMP3, DMKN, TMED10, RPL10A, ACTG1, KRT81, NDUFB7, RAN, POLR2G, VSTM1, CSAG3, METTL26, LOC112694756, FOS, POLE4, PABPC4, SPCS3, CORO7-PAM16, PAGE2,
CAPZB, SNRPN, TXNDC5, EIF3K, APMAP, EEF1D, CAMTA1, MYL6B, AHCY, NDUFB6, CAVIN1, TNNT1, FKBP1C, TUFM, COPS7A, CENPX, VEGFB, CNPY2, RPS6, NDUFA7, FLII, TMEM54, BCAP31, PCSK7, TUBA1A,
LAMTOR5, EMC10, PEA15, NAXE, APH1A, CTTN, STMP1, ANAPC16, PPDPF, RPL35A, BTN3A3, TRAPPC2L, NDUFV1, MYL12A, ACTN1, YIF1B, RPS8, RHOC, SELENOM, SEC61G, NDUFA6, ABHD14B, ITPA, HIGD2A, ADM,
LAGE3, NDUFS8, MRPS16, TMEM109, MBOAT7, NELFCD, UQCRC1, USB1, RPL37A, PSMD8, RPS26, NQO1, PDZD11, CD320, IGFBP6, PTPRF, GLO1, HIKESHI, RRAD, IDS, COX17, RNF7, ADIPOR1, PRMT1, NDUFAB1,
HDLBP, RBX1, CALM1, CYB5A, ATP5MC3, TUSC2, HMGA1, ACOT7, NT5C3B, COPS6, ATPAF1, GNAI2, NDUFA1, RNASEH2C, LAPTM4B, MRPL13, PRDX3, GGH, HNRNPUL1, FBXW5, NTAN1, PLOD1, ATP5MC2, OSTC, MAGEA4,
SLC2A4RG, PCBD1, SDC4, CTSA, CFH, ANAPC15, EIF4EBP1, NAA38, STOML2, RPL19, EDARADD, SNU13, TMED4, SLC25A5, ETFA, PHF19, SNX17, COMMD1, WDR45, TOMM22, CMPK1, EIF3H, FKBP3, GLIPR1, VGF,
COMMD4, WSB2, TMEM14C, SNRPD2, TMX2, RPL26, AKR7A2, LAMTOR2, SLC25A21, TPM2, EVA1A, DPM3, TOMM34, MAZ, AP1M2, TCP1, DCTN3, ASAH1, FAM162A, CALU, SKP1, POLD2, CYTL1, CHST8, VDAC1,
FN1, ITM2C, ELOC, TALDO1, KDM5B, TMEM230, NCS1, C1QL1, TIMCC, TMEM14B, HEBP2, UBB, PPIH, DNPH1, LINC02762, RFLNB, HDAC1, TAX1BP3, LRRC75A, IER3IP1, HNRNPC, BANF1, FLNA, PARVA, POLR2J,
LDHB, PSME1, COL4A2, RPL26L1, YWHAQ, CETN2, DCTD, TMEM14A, RPS19BP1, EGR1, CPNE1, PSMB6, MPV17, GET3, TKT, C8orf33, BID, MYL6, TSPAN4, CHAMP1, GNPDA1, TIMM10, KRT7, IER2, ARL2,
OLA1, PPT1, SPCS1, PDLIM3, HAS3, C11orf96, TNNI3, SELENON, PFKM, PPIA, BAX, UFC1, STUB1, VMA21, RTN4, PSMB7, RPL21, POMGNT1, CIB1, SLC39A1, TRAP1, HAGH, GNG12, HDGF, PPP1CA,
TMEM98, PSME2, SOD2, VOPP1, TFRC, CYCS, EIF5AL1, MXRA7, NDUFB1, UQCRHL, CLEC11A, RPLP0, AK5, ATP5F1C, NDUFC1, RPL22L1, FOXP1, CKB, RPL14, RSL24D1, CERS2, CYB5D2, FGF1, TMEM134, ANXA5,
NDUFA10, MMP9, RBP1, BIN1, GHITM, ZFP36, MFAP5, ARHGAP4, MOSPD3, C22orf39, MIEN1, PLP2, SDC1, AKR1B1, RRAS, RNF141, ATP5MGL, LAMC2, S100A13, SYNJ2BP-COX16, TM7SF3, BABAM1, MYL2, ATP5IF1, SSR2,
ENSA, ATP6AP1, GABARAP, MGAT4B, SOAT1, CAP1, LAMP1, CDK16, HDAC3, RPL27, CHRNA2, CNIH1, CKLF, TEX261, GRK6, JMJD8, SZRD1, CIAO2A, KIFC3, CANX, CAV1, BEX3, SHC1, TAPBP, FUNDC2,
RPN1, CDKN1C, KISS1, FOXM1, ACO2, RPA3, EMC4, IL32, UBXN6, CHLSN, DYNLRB1, MYBL2, TIMM13, APLP2, ANXA1, PDIA3, SELENOF, DSTN, COPE, MSANTD3, SRPX, PDCD2, SLC35B1, HSD17B8, TPM4,
DNAJC25-GNG10, ATP5PD, SAE1, MSRB3, SEPTIN2, ZDHHC2, KIF1C, VKORC1, RPL29, PSMB2, MSN, CD9, RAMP2, TMEM9, GSTK1, CDC50A, RPS3, TAF6, CRTC3, RAB1B, LEPROT, UBE2F, ETHE1, STX10, BSG,
ECH1, SAMD4B, COPRS, SLC75A1, SLC41A3, MICOS13, SYNJ2, WWC3, RNF11, MRPS15, SMYD2, DLL1, CIZ1, NPPB, CRTAP, YWHAZ, COX7B, PPP2R1A, RPS6KB2, COA1, SUMF2, SCARA3, CISD3, PTK2, ATRX,
ERCC1, TRAF7, COLGALT1, MFF, THBS1, RPL7, ATP1A4, IGFBP7, CIB2, CENPV, PCLAF, PKIG, CALB2, GADD45GIP1, CENPN, SNX3, PLAUR, LRPAP1, EIF2D, HOXD1, ZBED11, ASPH, GABARAPL2, SAA2, COPZ2,
POFUT1, FUOM, APEH, ST13, RCAN2, AKT1, GDI1, PRAF2, ADI1, COL4A1, PRKCA, SNRPF, ITGB1BP1, ATG12, MIB2, GLIPR2, SLIRP, HSPB1, ATP6V1G1, HRAS, MLST8, REEP5, EMC1, LRP10, SUGCT,
PCLO, AXL, HSP90AA1, CADM4, HYOU1, YWHAB, ADAM9, TWSG1, HACD1, PON2, SLIT2, PTPRN, ACTR1B, WDR45B, NCAPG, UFD1, KDELR1, ATP5PO, NDN, TIRAP, FAM43A, MYCBP, TMX1, ETFB, CCZ1B,
CCT3, AKT2, UFM1, MTHFD2L, PNPO, CAPZA1, TMEM258, SOCS1, HEXA, TMCO1, TMEM256, GRN, CYSTM1, CHID1, LTAP1, UROD, LGALS3, CCNB1IP1, ANAPC5, RAI1, MLEC, MTHFD1, RNPEP, HAPLN3, SERPINA1,
MXRA8, CA9, PI3, CEBPZOS, PI4KA, CMTM6, MYH9, ARHGEF1, ACADVL, TMED2, NSD2, DUS1L, MAGED2, DAZAP2, PEX19, GPNMB, VAT1, SNTA1, SELENOK, AGPAT1, PDIA4, PTMS, GOLM1, TRAPPC1, NME2,
A2M, COX7A2L, UPK3BL1, AIG1, CREG1, FBXO17, UBE2D4, DCTN2, SUCLG2, PSMA2, MCFD2, FAM120A, PSMC4, TMEM179B, PCNP, KHSRP, CCDC124, PCSK1N, NPDC1, ATP5F1D, MECR, SEM1, DKK3, ULBP2, SYNGR1,
PARVB, ABHD14A-ACY1, GCH1, ACTG2, PSORS1C1, ILK, CCDC142, MFAP2, LOXL1, MAPKAP1, LGALS3BP, KCNJ3, JSRP1, CHD3, AOX1, EMD, ALPL, COPA, MTURN, PLOD3, DPP7, PPP2R5C, MICA, CLPTM1L, RNF181,
HSPE1, TMEM107, COPS8, NIPA1, DGKZ, SERF1A, ERI3, TSR3, SEC23A, GTF3C6, RALY, ACTN2, WTIP, MCUR1, CDC37, TMEM123, PTTG1IP, RUNDC3B, PGM1, GPC1, RWDD1, NUDT5, RPL15, NUPR1, EGFL7,
URM1, CBX7, TBC1D9B, CCNY, NDUFS3, RND1, PXDN, SH3BGRL, ABHD15, CD164, IL2RG, UXT, MDH1, SYCE1L, KLK6, PAPOLA, QDPR, GLTP, POLR2C, TSEN15, UQCC2, TUSC3, DDB1, SPANXA2, UPF3A,
MRPL24, COX14, FBLN1, EBPL, NIN, EPB41L2, MPC2, DESI2, ERG28, NME3, SRFBP1, DUSP28, PTDSS1, AP3S1, PKM, RTL5, ERO1A, IFI30, ASNS, LYRM4, DYNLT1, GM2A, C15orf40, MFSD2B, ZDHHC3,
RNASE1, PNKD, ABHD12, AMZ2, EFHD2, ILF2, MFGE8, TMEM59, MBOAT2, COX20, PRMT2, RABAC1, SRSF9, MAPKAPK3, ARPC3, XPNPEP1, MRPL23, ECI2, BAD, NPRL3, CHPT1, ITM2B, SEPHS1, NDUFA12, UROS,
RAB31, LGALS1, PDAP1, ZNF219, TMEM255B, SPOCD1, AFMID, PTOV1, KCNH8, EDEM1, WASHC3, NEK5, THOC7, ATP6AP2, PTPRS, OBSCN, IFRD2, C3, PARP6, C6orf15, SCARB1, DPY19L1, MROH1, CRABP2, SNAP23,
MDFIC, SCARB2, CUEDC2, CD44, PAXX, RAB5C, TIMM8B, MAP3K13, BLVRB, ASL, SPATA20, MRPL51, EMC3, PLAAT1, MIMS2, SPANXB1, AHCYL1, GSTO1, GAMT, CHCHD7, TMEM43, CHMP2A, FDPS, GANAB, VAMP7,
LSM2, AKR1B10, UHMK1, PTPRK, TXNRD2, SUCLG1, CAMK2N1, PLCD3, TSLIG1, ITGA3, GINM1, RPIA, SLC25A6, SF3B6, SLCO1B3, ITGA6, SGCE, MAP3K20, LMAN2L, PARD6G, BAG6, SLC12A5, CDH2, ANOS1, SIVA1,
CTNNAL1, AGBL5, LGMN, MTHFD1L, OGFRL1, BACE2, FMC1-LUC7L2, GSTO2, CNPY3, GALNT2, CPSF1, HIGD1A, TMEM141, TWF1, AP1B1, UBE2E3, C6orf132, MORF4L1, ZDHHC4, TIMMDC1, EFEMP2, CCDC80, MMP2, UQCRB, C19orf53,
RTN3, PPA1, CHTF18, CYFIP1, ANTXR1, FIS1, TGOLN2, SOCS3, MMP3, B3GALNT1, AK2, PPP1CB, TMEM126B, RBBP4, C11orf24, PSMD4, APLP1, SDF4, STYX, CENPS-CORT, RIDA, CRIP2, GATAD2A, PPIC, ISCU,
MORN2, SHKBP1, DCAF11, FGFR1, IER5L, SNRNP25, OXCT1, SSR3, SLC25A27, HADHB, PIGF, HBS1L, TSPAN3, ERGIC1, APOC1, LPAR4, ARL6IP6, VPS72, SDHC, CCT5, CRELD1, ARF4, FUCA2, TMTC1, AK1,
TRAM1, LOXL2, RHOB, SH3BP4, IFT52, SH3GLB2, UCKL1, ZCRB1, HNRNPA2B1, ANKH, MPC1, AMPD2, C1orf53, URGCP-MRPS24, PLGRKT, MYL5, UBXN11, CNIH4, CYB5R1, CC2D2A, TCN2, METTL9, GAST, ETNK2, FAH,
SGCB, ITFG1, NIT2, UBAC1, ADGRA2, QTRT1, COPZ1, GNB2, LAPTM5, MAP1LC3B2, PREX1, DCD, CYFIP2, PIH1D1, MIS18A, ARLN, POLDIP2, DAZAP1, ITPK1, ARHGDIB, TXNDC12, PTTG1, LRP3, B3GALNT2, SKA2,
SDCBP, HSD17B10, SETD7, EXOSC5, OR51B5, ANKS1B, PRPF8, NUDT16L1, HDDC2, PLAC9, ERLIN1, RYK, CCT7, COMMD8, ANXA3, CTSZ, CENPH, EFEMP1, LMNB2, DENND10, B4GALT7, CHPF, MMAB, ID3, TMEM158,
ATP6V1E1, ACAA2, RECK, FKBP7, HAPLN1, IFI6, TM2D1, CSF3, PTGES2

Decreased expression (2435):
POP7 CDCA4 SMIM12 BCAR1 MRPS34 FADD SAC3D1 CENPF PRAME CALM2 MEPCE MRPS18B SNW1 C14orf119 DHRS2 PMEPA1 MRPL34 SAFB MAP7D1 CCDC12 CDCA5 ZNF581 NXT1 AURKA FEN1
ZCCHC3 UBE2C PLEKHG3 THAP11 METRNL UBC TAF7 MRPL14 POLA2 MRFAP1 CYBC1 DNAJB1 TUBB4B CDCA8 SMG9 SPPL2A PHF23 GRWD1 SS18L2 PCBP1 EIF4A3 MCM3 MED6 ATG101 KRT10
CDC42EP4 PDRG1 CDT1 SNRNP70 HSPA8 ZNFX1 KEAP1 NOLC1 APEX2 FTSJ3 MRPL36 EDN2 JPT1 UBE2J2 CSTF1 MFAP1 GTF3C5 PRCC TRIM27 PAF1 PUF60 RRP36 RNASE7 PGRMC2 PRKD2
REXO2 NUP62 MRPS2 PITPNB CKS2 HBP1 HMGB2 RTCB NNMT JMJD6 SRSF7 CSNK1D CANT1 PLK2 UBTF FHL2 TNFRSF1A SPSB2 CDC20 WDR82 GPRC5A SDHAF2 HNRNPDL NOB1 HSPA1A
NCBP2AS2 MAGEF1 MELK ARID1A GPN2 CDCA3 CCDC102A AMIGO2 NSUN5 ARL8A TACO1 PSMG3 SRP68 GTPBP3 MRM2 CCNE1 ADRM1 DNAJC9 SCO2 SLC38A2 EGLN2 OXLD1 SLBP LUZP1 ZNF574
PHLDA3 DOK1 PRKRIP1 FJX1 TARDBP SAP30BP HAUS8 ALDH1B1 FZD2 PUS1 CEBPB SAP130 SOX4 APEX1 TUSC1 TACC3 COLEC12 PDLIM4 BYSL CHMP7 TFIP11 MAPK1IP1L PJA1 XPO1 MAP2K3
MRPL41 PSMG2 PARP2 RPL36AL SMIM29 CCNB2 KIF23 USP7 CHERP CCNB1 BMP4 HEXIM1 C19orf81 LRRC14 CHTOP TNFRSF12A KIFC1 MRPL44 MRPS23 TRIP6 RRM2 SUV39H1 RTF1 LUC7L COMMD5
MUL1 TRAPPC3 LRRC47 NR2F6 KAT5 SMARCB1 MID1IP1 PPP1R13L TRIM47 MOB2 TRIAP1 RBM5 FASTKD4 NOP53 SERTAD3 AKIRIN1 DAXX PMPCA PRPF4 IP6K2 CDC34 CASP3 MRPS26 RNF26 KCTD14
DNAJC5 PPAN-P2RY11 DNAJA1 CHAC1 MCL1 DPF2 WAC MYEOV BAG2 RNF34 TANK TIMM29 MRPS18A IST1 FOSL2 PPME1 NASP CHD4 GEMIN7 ASPHD2 CEBPG PKMYT1 EFNA1 LZTS2 TIMM23
PDXK KPNA2 FAM53C U2SURP LDHA ABT1 XBP1 CDC6 THAP7 TEX10 RPP25L ISG20L2 PSRC1 ID1 UQCC3 NOP16 NUDT2 CNOT9 CDK5RAP1 POLR1D RNPS1 SREBF1 RSL1D1 HDGFL2 GJD3
SLC19A1 SLC20A1 LUC7L3 POLR1E SRSF3 OSBP TRIB3 ZC3H11A OVCA2 PIGBOS1 METTL1 TSPAN5 RRP1B SCYL1 MRPL16 GGA3 AURKB BOK EXOSC4 HNRNPD DDX17 HNRNPF HNRNPA0 DNTTIP1 SRSF4
UBE2I SNRPA TSC22D1 TRA2B RHOG UBXN1 PDCD10 CKAP5 MRPL49 RBM14-RBM4 FARSA C1orf198 ABCF1 HJURP PSMD7 TSC22D4 ARHGEF39 ZNF579 STX5 PIP4P1 PAQR4 PPP2CA SAMM50 GEMIN4 INTS5
PCIF1 RBM15B RNMT XPC POLDIP3 TTF2 ABCF3 VPS33B PAFAH1B1 MRFAP1L1 CNOT1 ADNP2 AFG3L2 ERBIN STARD7 ZBTB5 PNMA1 DLGAP5 SF3A1 DYNLL2 CCDC137 NDUFS2 CDCA2 YTHDF1 TRIP10
KAT8 TGIF1 MED10 DYNC1LI1 AP1G1 CDC25C SFSWAP PRMT2IP AEN GTF3C4 ZNF593 DERPC ZFP36L2 SYNPO BUB1B WDR3 MARCKSL1 YWHAG RHNO1 TOP2A BMS1 SNX11 SDHAF1 C11orf68 CNOT11
GTF2IRD1 C1orf216 ZC3H15 AVPI1 NIFK ILKAP BLCAP MKI67 TRAF4 TRAIP KCTD2 DDX56 ELOF1 GPKOW SNAPC2 TRRAP RAB35 AKAP8 CYREN ZXDB OGFR SYF2 ANP32B TMEM37 TMEM11
IMP4 CSRNP1 RBBP5 PCNA FRMD8 POM121 PEX14 DUSP11 ADNP MGME1 ZNF749 PTRH2 KIF22 GAR1 WDR33 KRT18 MRPS17 TAF11 DDIT4 CIAO1 PROSER2 WRAP73 PPP1R26 LLPH MTFP1
RNF4 RGS3 QRICH1 CCNF ARL4C KNOP1 SDHA RNF31 RHOF CHD8 ZNF207 KDM1A SFPQ RBM12 SERTAD1 IWS1 SKA1 RPUSD2 ARHGEF19 RNF216 EPHA2 STIP1 MCRS1 CTU1 XPO6
DDB2 PXDC1 UBE2Z USP25 CENPO VPS25 SPATA2 RBM23 IP6K1 NPR2 NME6 FOXD1 SART3 PPP1R8 DCTPP1 CFAP20 TMUB2 TIMM44 SIPA1 DUS2 L3MBTL2 RAB8A TP53RK ASXL1 RND3
GOLT1A TIMM10B NAB2 ARHGEF11 CCNA2 ZMYND19 DOLPP1 PSMG4 RRP7A YWHAH MRPS11 RP9 METAP2 CDK11A ARMC7 NAT9 CBX2 GID8 MRPL58 CHMP1B OSER1 ARFGAP1 PRR5L WTAP SLC25A15
TPX2 CDKN2C FIP1L1 RXRB ORAI1 LMCD1 N4BP1 LRRC42 RBM38 ANAPC7 SALL2 PABPC1L PES1 CD2BP2 IPO13 SYTL3 EXOSC2 ACTR5 PPP1R9B TMEM115 DAGLB POLRMT NCOA5 CBX4 IL18

Gene list: AB-33-EM56_1uM
Dose=1uM (Novartis)
